Gene set: Quiflapon
Species: Homo sapiens
Database: Harmonizome dataset DeepCoverMOA Drug Mechanisms of Action
Link: https://pubchem.ncbi.nlm.nih.gov/compound/60923
Set type: drug perturbation
Association: gene-small molecule associations by differential expression of gene following small molecule perturbation
Measurement: protein expression by mass spectrometry

High expression (100):
DGKH, NR1D2, CADPS2, CAPRIN2, BAZ2B, XBP1, DES, DNPH1, ZMAT3, NECTIN1, SMIM26, MCL1, MCFD2, COA4, TRNP1, DUSP14, TMEM135, PTPN14, NEK4, TCP11L1, TRAF5, ARHGEF19, TMEM132A, HYCC2, PIF1,
OBSL1, GPATCH2, NAA38, VWA1, ALAS1, PRELID3B, UBE2G2, TAFAZZIN, PEX12, NEU3, DNASE1L1, ST3GAL6, ANTKMT, RNF19A, TIMM8B, SIPA1L2, TLE5, TAF1D, ZNRF1, SYTL2, NR1H2, FNIP1, ACIN1, KRIT1, PRELID1,
TFAP2E, ADGRF1, VCF1, TMEM39B, KMT2B, ZNF324, PITX2, ABCC9, C19orf25, NDUFAB1, GATC, PIGL, TMSB10, LTBP1, IFT70B, CFD, TMEM242, SMO, UBE2L6, COQ9, SNAP47, GLS, ZNF236, ADM, SPPL2B,
ZC3HAV1, RNASE4, HERC6, PIM1, CCDC158, PEX2, APOL2, LIPA, ZNF551, TAF1B, TMEM219, MIDN, STOML1, CCDC150, RPE, COA6, GSKIP, LSM11, SLC35A4, NUCB1, SCMH1, ADAMTS7, FANCF, GLRX, ACTL8

Low expression (99):
- GREB1 (growth regulating estrogen receptor binding 1)
- PIP (prolactin induced protein)
- DNAJB9 (DnaJ heat shock protein family (Hsp40) member B9)
- CELSR3 (cadherin EGF LAG seven-pass G-type receptor 3)
- NABP2 (nucleic acid binding protein 2)
- ARSK (arylsulfatase family member K)
- SLC4A11 (solute carrier family 4 member 11)
- ZNF12 (zinc finger protein 12)
- ACTBL2 (actin beta like 2)
- PTTG1IP (PTTG1 interacting protein)
- RHOF (ras homolog family member F, filopodia associated)
- ULK1 (unc-51 like autophagy activating kinase 1)
- ATAD1 (ATPase family AAA domain containing 1)
- GPATCH2L (G-patch domain containing 2 like)
- RALGAPA1 (Ral GTPase activating protein catalytic subunit alpha 1)
- GJC1 (gap junction protein gamma 1)
- ALKBH5 (alkB homolog 5, RNA demethylase)
- LRP12 (LDL receptor related protein 12)
- TLL2 (tolloid like 2)
- ALDH3B1 (aldehyde dehydrogenase 3 family member B1)
- FUBP1 (far upstream element binding protein 1)
- TRPT1 (tRNA phosphotransferase 1)
- TSPAN3 (tetraspanin 3)
- ITGB2 (integrin subunit beta 2)
- ACTMAP (actin maturation protease)
- KMT5B (lysine methyltransferase 5B)
- BRWD3 (bromodomain and WD repeat domain containing 3)
- RBX1 (ring-box 1)
- NCBP2AS2 (NCBP2 antisense 2 (head to head))
- ZBED2 (zinc finger BED-type containing 2)
- GAK (cyclin G associated kinase)
- TMBIM6 (transmembrane BAX inhibitor motif containing 6)
- IFI30 (IFI30 lysosomal thiol reductase)
- HERC3 (HECT and RLD domain containing E3 ubiquitin protein ligase 3)
- PTP4A2 (protein tyrosine phosphatase 4A2)
- FGF2 (fibroblast growth factor 2)
- NAIF1 (nuclear apoptosis inducing factor 1)
- H3-3A (H3.3 histone A)
- DNM1 (dynamin 1)
- TMEM248 (transmembrane protein 248)
- COQ5 (coenzyme Q5, methyltransferase)
- TTYH3 (tweety family member 3)
- ENO1 (enolase 1)
- SLC16A10 (solute carrier family 16 member 10)
- IKBKG (inhibitor of nuclear factor kappa B kinase regulatory subunit gamma)
- SLC35C1 (solute carrier family 35 member C1)
- ATP5IF1 (ATP synthase inhibitory factor subunit 1)
- ANKS3 (ankyrin repeat and sterile alpha motif domain containing 3)
- RTL6 (retrotransposon Gag like 6)
- SPHK2 (sphingosine kinase 2)
- MED8 (mediator complex subunit 8)
- CNKSR1 (connector enhancer of kinase suppressor of Ras 1)
- NRBF2 (nuclear receptor binding factor 2)
- RHBDD2 (rhomboid domain containing 2)
- TFR2 (transferrin receptor 2)
- MCF2L (MCF.2 cell line derived transforming sequence like)
- ZNF33A (zinc finger protein 33A)
- DUSP22 (dual specificity phosphatase 22)
- SLC19A2 (solute carrier family 19 member 2)
- TMEM106C (transmembrane protein 106C)
- MT2A (metallothionein 2A)
- IFITM3 (interferon induced transmembrane protein 3)
- TSPAN6 (tetraspanin 6)
- ALG12 (ALG12 alpha-1,6-mannosyltransferase)
- PPP1R11 (protein phosphatase 1 regulatory inhibitor subunit 11)
- KMT2C (lysine methyltransferase 2C)
- NTSR1 (neurotensin receptor 1)
- NFYB (nuclear transcription factor Y subunit beta)
- TFAP4 (transcription factor AP-4)
- ZNF250 (zinc finger protein 250)
- POLR2M (RNA polymerase II subunit M)
- TAF10 (TATA-box binding protein associated factor 10)
- CPE (carboxypeptidase E)
- SARAF (store-operated calcium entry associated regulatory factor)
- ARID3B (AT-rich interaction domain 3B)
- RASSF5 (Ras association domain family member 5)
- APLF (aprataxin and PNKP like factor)
- ZNF320 (zinc finger protein 320)
- COQ6 (coenzyme Q6, monooxygenase)
- BAG3 (BAG cochaperone 3)
- PEX26 (peroxisomal biogenesis factor 26)
- SLC25A36 (solute carrier family 25 member 36)
- ADCY10 (adenylate cyclase 10)
- TMOD3 (tropomodulin 3)
- TOR3A (torsin family 3 member A)
- ATE1 (arginyltransferase 1)
- RWDD1 (RWD domain containing 1)
- ZBTB6 (zinc finger and BTB domain containing 6)
- PRKCSH (PRKCSH beta subunit of glucosidase II)
- FAR1 (fatty acyl-CoA reductase 1)
- CKM (creatine kinase, M-type)
- CABLES2 (Cdk5 and Abl enzyme substrate 2)
- SYDE1 (synapse defective Rho GTPase activating protein 1)
- DDAH1 (dimethylarginine dimethylaminohydrolase 1)
- DSCAM (DS cell adhesion molecule)
- DERPC (DERPC proline and glycine rich nuclear protein)
- CETN1 (centrin 1)
- CLU (clusterin)
- DST (dystonin)
